Organism: Homo sapiens
Source: Enrichr library LINCS L1000 Chem Pert
Set type: genes differentially expressed after treatment with a drug or compound
Resource: https://clue.io/

Up-regulated or higher (60):
KLHL27, P2RY13, KAZN, ABCB6, HNRNPH3, DLGAP1, HSP90AA1, CGREF1, PIN1P1, ZNF287, CAB39, GMNN, ATP6V0C, NAXD, HS2ST1, DENR, CEP85, KPLCE, HEMK1, CLPX, MOG, CEP104, CA12, C5, BMP1,
FEZ2, CDK10, DSG2, ASPN, ARHGDIA, CROCC, NXT1, RAB11B, CDK2, CHRM5, NOTCH1, AMBN, IL17RC, ERG28, CEP57, TDP2, CACYBP, ITCH, FGA, EEF1A2, CASP6, TP53BP2, CLCNKB, CHRDL1, ITGA4,
FAS, CBFA2T2, FN1, HNRNPH2, TFCP2, HSD17B12, ECEL1, BATF, COPZ2, GNB5

Down-regulated or lower (101):
- GTF3C2 (general transcription factor IIIC subunit 2)
- ENDOU (endonuclease, poly(U) specific)
- PHC1 (polyhomeotic homolog 1)
- DYRK1B (dual specificity tyrosine phosphorylation regulated kinase 1B)
- FAM149B1 (family with sequence similarity 149 member B1)
- ZSCAN2 (zinc finger and SCAN domain containing 2)
- PRAF2 (PRA1 domain family member 2)
- AMIGO2 (adhesion molecule with Ig like domain 2)
- HAVCR1 (hepatitis A virus cellular receptor 1)
- STXBP1 (syntaxin binding protein 1)
- CA4 (carbonic anhydrase 4)
- TCF7 (transcription factor 7)
- ATAD2 (ATPase family AAA domain containing 2)
- NRIP3 (nuclear receptor interacting protein 3)
- PON1 (paraoxonase 1)
- CDK1 (cyclin dependent kinase 1)
- LINC00652 (long independently transcribed non-coding RNA 652)
- ACTB (actin beta)
- ZNF821 (zinc finger protein 821)
- LOC100508797
- CALU (calumenin)
- ALG12 (ALG12 alpha-1,6-mannosyltransferase)
- WNT6 (Wnt family member 6)
- ATP6V0A2 (ATPase H+ transporting V0 subunit a2)
- RBKS (ribokinase)
- KCNA10 (potassium voltage-gated channel subfamily A member 10)
- CLEC1B (C-type lectin domain family 1 member B)
- CD59 (CD59 molecule (CD59 blood group))
- FKBP14 (FKBP prolyl isomerase 14)
- TMEM230 (transmembrane protein 230)
- GTF2E2 (general transcription factor IIE subunit 2)
- H2BC8 (H2B clustered histone 8)
- CCKBR (cholecystokinin B receptor)
- IGFALS (insulin like growth factor binding protein acid labile subunit)
- PAGR1 (PAXIP1 associated glutamate rich protein 1)
- PDE4DIP (phosphodiesterase 4D interacting protein)
- HLA-DRA (major histocompatibility complex, class II, DR alpha)
- OR2W1 (olfactory receptor family 2 subfamily W member 1)
- MMP1 (matrix metallopeptidase 1)
- PTPN22 (protein tyrosine phosphatase non-receptor type 22)
- ZSCAN18 (zinc finger and SCAN domain containing 18)
- ALX3 (ALX homeobox 3)
- ITPK1 (inositol-tetrakisphosphate 1-kinase)
- EID1 (EP300 interacting inhibitor of differentiation 1)
- MFNG (MFNG O-fucosylpeptide 3-beta-N-acetylglucosaminyltransferase)
- NSUN5P1 (NSUN5 pseudogene 1)
- ZSWIM1 (zinc finger SWIM-type containing 1)
- PEA15 (proliferation and apoptosis adaptor protein 15)
- CTBP2 (C-terminal binding protein 2)
- APOOL (apolipoprotein O like)
- CARMIL1 (capping protein regulator and myosin 1 linker 1)
- ENPP1 (ectonucleotide pyrophosphatase/phosphodiesterase 1)
- HTR3A (5-hydroxytryptamine receptor 3A)
- ARL6IP1 (ARL6 interacting reticulophagy regulator 1)
- ALDH9A1 (aldehyde dehydrogenase 9 family member A1)
- SNHG20 (small nucleolar RNA host gene 20)
- ADAMTS7 (ADAM metallopeptidase with thrombospondin type 1 motif 7)
- AAK1 (AP2 associated kinase 1)
- BCL7A (BAF chromatin remodeling complex subunit BCL7A)
- ALDOA (aldolase, fructose-bisphosphate A)
- RGS10 (regulator of G protein signaling 10)
- NPAS2 (neuronal PAS domain protein 2)
- GNRHR (gonadotropin releasing hormone receptor)
- CPNE6 (copine 6)
- TOMM70 (translocase of outer mitochondrial membrane 70)
- ATG13 (autophagy related 13)
- PRR5 (proline rich 5)
- FGF5 (fibroblast growth factor 5)
- IGHM (immunoglobulin heavy constant mu)
- BLK (BLK proto-oncogene, Src family tyrosine kinase)
- NR0B1 (nuclear receptor subfamily 0 group B member 1)
- ZSCAN5A (zinc finger and SCAN domain containing 5A)
- KLHL26 (kelch like family member 26)
- CA5BP1 (carbonic anhydrase 5B pseudogene 1)
- DTNA (dystrobrevin alpha)
- IL16 (interleukin 16)
- APOE (apolipoprotein E)
- IGFBP6 (insulin like growth factor binding protein 6)
- SPICE1 (spindle and centriole associated protein 1)
- SEC22B (SEC22 homolog B, vesicle trafficking protein)
- FBXO11 (F-box protein 11)
- DPT (dermatopontin)
- APMAP (adipocyte plasma membrane associated protein)
- NR0B2 (nuclear receptor subfamily 0 group B member 2)
- CCL19 (C-C motif chemokine ligand 19)
- FUBP1 (far upstream element binding protein 1)
- CCKAR (cholecystokinin A receptor)
- ELK4 (ETS transcription factor ELK4)
- CXCL2 (C-X-C motif chemokine ligand 2)
- SH3BP5 (SH3 domain binding protein 5)
- CDKN2A (cyclin dependent kinase inhibitor 2A)
- DIPK1A (divergent protein kinase domain 1A)
- CDC14B (cell division cycle 14B)
- HDAC6 (histone deacetylase 6)
- NOP14-AS1 (NOP14 antisense RNA 1)
- TAF1A (TATA-box binding protein associated factor, RNA polymerase I subunit A)
- DPY19L2P2 (DPY19L2 pseudogene 2)
- PCBD1 (pterin-4 alpha-carbinolamine dehydratase 1)
- ATP2A3 (ATPase sarcoplasmic/endoplasmic reticulum Ca2+ transporting 3)
- ANXA2P2 (annexin A2 pseudogene 2)
- BAHCC1 (BAH domain and coiled-coil containing 1)

Gene set: CPC006 A673 6H-vx-680-10.0
